# APC

Organism: Homo sapiens
Source: Harmonizome dataset CM4AI KOLF21J CRISPRi Gene Perturbation Atlas
Set type: gene perturbation
Association: gene-gene perturbation associations by differential expression of gene A following perturbation of gene B
Measurement: gene expression by RNA-seq

adenomatous polyposis coli. This gene encodes a tumor suppressor protein that acts as an antagonist of the Wnt signaling pathway. It is also involved in other processes including cell migration and adhesion, transcriptional activation, and apoptosis. Defects in this gene cause familial adenomatous polyposis (FAP), an autosomal dominant pre-malignant disease that usually progresses to malignancy. Disease-associated mutations tend to be clustered in a small region designated the mutation cluster region (MCR) and result in a truncated protein product. [provided by RefSeq, Jul 2008] (NCBI Entrez Gene Database, 324)

Increased expression (234):
AKR1C3, PSD4, AMPD1, SCRT2, CIITA, ZMYND12, NLRP7, LAIR1, TCL1B, CILP2, SLC31A2, MYPN, TMEM179, PPP1R14D, NXPH4, HLF, IL4I1, H3C13, MYO1A, ADGRD2, TLE6, AKAP3, CNTN2, FAM178B, KLK4,
HCRTR2, MESP1, SH2D2A, OR52A5, REG4, SLC26A7, CD1D, PCDHA7, ERAS, CST11, COL20A1, ARHGDIB, PGLYRP2, PCDHA2, TSSK4, SLC46A2, RSPH6A, CD160, GNAT3, GIMAP4, SFTPD, ABCG5, C3orf22, GNAT2, USP53,
C9orf152, FSCN2, ZNF324B, GPR20, TNFSF13, SNX9, PKP1, CASP4, UMOD, MTTP, CSMD3, NUDT3, ADH1A, LBP, FAM86B2, FABP12, LOC124909439, HBG1, ELFN2, GBP4, CAPN9, PNLIPRP1, KRT86, TMPRSS4, IFIT1B,
NEBL, USP42, BDKRB2, MYOCOS, DNAI7, SPMIP10, HSFX4, SMIM47, STRIT1, REELD1, CTXND1, IQCN, ODAPH, TAFA1, VXN, CCDC198, SPATA22, TINAG, PRRT4, SLC45A2, GOLGA7B, CXCL16, SUMO4, TMEM235, ANXA13,
SP140, ZBTB16, MAGEB1, MAGEB3, MYOC, ATP2B3, ACE2, ZNF684, PXDC1, WNT9B, NPIPB8, PNPLA1, LRRC71, PABPC1L2B, BLNK, RBM44, NFATC3, GDA, ZNF541, PSKH2, SNX31, EMP1, DRD5, C2CD4D, BAHCC1,
MCCD1, RASGRP3, SERPINA5, IL11, SLC11A1, CALHM1, GOLGA6B, CEBPA, TNR, DAPK2, BTNL8, C11orf91, SMIM24, CDHR4, EMX2, RNASE11, TBC1D10C, ANKS4B, SIAH3, CCNI2, RIN1, HDDC3, SERPINB4, ADCY4, HPGDS,
ADAM18, CCDC78, CCDC70, MZB1, QRFP, HSD11B1, SDR42E2, RNF128, CHST5, ASTL, TRAPPC2, PRR35, PIP, GDPD3, B4GALNT1, KLHDC8A, DLX2, CFI, PLAU, MIXL1, NNMT, CACNA2D4, SLC22A9, ASAH2, SPHK1,
ZNF662, RSPH1, VSX1, AOC1, ANXA8, LANCL3, FXYD3, EBI3, BCL2L10, NPC1L1, LOXL2, ZNF804A, ACRBP, CHRDL2, MYOZ2, VTCN1, SPRN, TCF21, TSPAN32, ATOH7, ICMT, OMP, KEL, APOD, C22orf15,
EDIL3, PRSS53, CD177, POTEI, AMER3, EPX, WDFY4, RAB40A, SEMG1, GFI1B, COG5, ABHD1, KIFC2, SSH1, FAM91A1, PCDHGA6, KIF1C, OS9, RBAK, GPRIN1, FSTL5, ABHD14B, TMEM134, LDB1, KRABD5,
RAB5B, PDLIM1, HCN2, CRIP2, TCEAL4, PIMREG, EPB41L5, SUPT7L, ZNF564

Decreased expression (112):
- TRPM6 (transient receptor potential cation channel subfamily M member 6)
- BTBD18 (BTB domain containing 18)
- ARMCX6 (armadillo repeat containing X-linked 6)
- APOM (apolipoprotein M)
- COQ6 (coenzyme Q6, monooxygenase)
- WNT2B (Wnt family member 2B)
- HLA-DRA (major histocompatibility complex, class II, DR alpha)
- BZW2 (basic leucine zipper and W2 domains 2)
- FHOD1 (formin homology 2 domain containing 1)
- RIDA (reactive intermediate imine deaminase A)
- PCSK2 (proprotein convertase subtilisin/kexin type 2)
- CNRIP1 (cannabinoid receptor interacting protein 1)
- PBDC1 (polysaccharide biosynthesis domain containing 1)
- VAMP8 (vesicle associated membrane protein 8)
- MFAP4 (microfibril associated protein 4)
- GABRA1 (gamma-aminobutyric acid type A receptor subunit alpha1)
- ABCC6 (ATP binding cassette subfamily C member 6)
- ZNF239 (zinc finger protein 239)
- DRP2 (dystrophin related protein 2)
- TP53INP2 (tumor protein p53 inducible nuclear protein 2)
- TMC1 (transmembrane channel like 1)
- C19orf38 (chromosome 19 open reading frame 38)
- B3GNT9 (UDP-GlcNAc:betaGal beta-1,3-N-acetylglucosaminyltransferase 9)
- OSGIN1 (oxidative stress induced growth inhibitor 1)
- OR6A2 (olfactory receptor family 6 subfamily A member 2)
- PKN1 (protein kinase N1)
- TNS4 (tensin 4)
- EFNA4 (ephrin A4)
- ESRRB (estrogen related receptor beta)
- DPYD (dihydropyrimidine dehydrogenase)
- FOXI3 (forkhead box I3)
- GHRHR (growth hormone releasing hormone receptor)
- ERRFI1 (ERBB receptor feedback inhibitor 1)
- GPATCH1 (G-patch domain containing 1)
- COMMD7 (COMM domain containing 7)
- REXO4 (RNA exonuclease 4)
- PEX1 (peroxisomal biogenesis factor 1)
- ELAVL3 (ELAV like RNA binding protein 3)
- CES3 (carboxylesterase 3)
- LOX (lysyl oxidase)
- PDE6G (phosphodiesterase 6G)
- RENBP (renin binding protein)
- SCG3 (secretogranin III)
- SCN2A (sodium voltage-gated channel alpha subunit 2)
- ADAMTS15 (ADAM metallopeptidase with thrombospondin type 1 motif 15)
- PDE4C (phosphodiesterase 4C)
- UPB1 (beta-ureidopropionase 1)
- ARL14EPL (ARF like GTPase 14 effector protein like)
- ST8SIA4 (ST8 alpha-N-acetyl-neuraminide alpha-2,8-sialyltransferase 4)
- ADAP2 (ArfGAP with dual PH domains 2)
- NOS2 (nitric oxide synthase 2)
- IFI16 (interferon gamma inducible protein 16)
- OAZ3 (ornithine decarboxylase antizyme 3)
- SULT2B1 (sulfotransferase family 2B member 1)
- GHDC (GH3 domain containing)
- DNAH17 (dynein axonemal heavy chain 17)
- C11orf98 (chromosome 11 open reading frame 98)
- RNFT1 (ring finger protein, transmembrane 1)
- GABRR1 (gamma-aminobutyric acid type A receptor subunit rho1)
- MUC16 (mucin 16, cell surface associated)
- FBXL22 (F-box and leucine rich repeat protein 22)
- MAOB (monoamine oxidase B)
- SMIM10 (small integral membrane protein 10)
- PLAC8 (placenta associated 8)
- MOG (myelin oligodendrocyte glycoprotein)
- QPCT (glutaminyl-peptide cyclotransferase)
- ASAH1 (N-acylsphingosine amidohydrolase 1)
- TRPM7 (transient receptor potential cation channel subfamily M member 7)
- AGBL3 (AGBL carboxypeptidase 3)
- TNS2 (tensin 2)
- SSPN (sarcospan)
- AGPAT1 (1-acylglycerol-3-phosphate O-acyltransferase 1)
- NOLC1 (nucleolar and coiled-body phosphoprotein 1)
- EFEMP1 (EGF-like fibulin extracellular matrix protein 1)
- HRC (histidine rich calcium binding protein)
- VPS29 (VPS29 retromer complex component)
- SPOUT1 (SPOUT domain containing methyltransferase 1)
- GRB14 (growth factor receptor bound protein 14)
- SLC11A2 (solute carrier family 11 member 2)
- EDRF1 (erythroid differentiation regulatory factor 1)
- GDAP2 (ganglioside induced differentiation associated protein 2)
- LYSET (lysosomal enzyme trafficking factor)
- RNF114 (ring finger protein 114)
- MND1 (meiotic nuclear divisions 1)
- ZNF70 (zinc finger protein 70)
- MGARP (mitochondria localized glutamic acid rich protein)
- KCNE5 (potassium voltage-gated channel subfamily E regulatory subunit 5)
- ARHGEF6 (Rac/Cdc42 guanine nucleotide exchange factor 6)
- OSGEP (O-sialoglycoprotein endopeptidase)
- REEP2 (receptor accessory protein 2)
- CCDC50 (coiled-coil domain containing 50)
- TMEM167A (transmembrane protein 167A)
- SPG11 (SPG11 vesicle trafficking associated, spatacsin)
- WRNIP1 (WRN helicase interacting protein 1)
- NTN4 (netrin 4)
- MZT2B (mitotic spindle organizing protein 2B)
- CHAC2 (ChaC glutathione specific gamma-glutamylcyclotransferase 2)
- PANK4 (pantothenate kinase 4 (inactive))
- RUNX2 (RUNX family transcription factor 2)
- EMC7 (ER membrane protein complex subunit 7)
- CFAP96 (cilia and flagella associated protein 96)
- SNAI3 (snail family transcriptional repressor 3)
- KIAA0586 (KIAA0586)
- ASGR1 (asialoglycoprotein receptor 1)
- CHMP2A (charged multivesicular body protein 2A)
- NKAPD1 (NKAP domain containing 1)
- SAMM50 (SAMM50 sorting and assembly machinery component)
- TUBB4A (tubulin beta 4A class IVa)
- SLTM (SAFB like transcription modulator)
- MGAT4C (MGAT4 family member C)
- SLC26A11 (solute carrier family 26 member 11)
- RAB28 (RAB28, member RAS oncogene family)
